Marrow-Derived Decidual Implantation Pregnancy GSE104842 1
Mus musculus, Enrichr library RNAseq Automatic GEO Signatures Mouse

Study: GSE104842
Set type: genes differentially expressed between conditions of a GEO RNA-seq study

Up-regulated or higher (250):
A2m, Aacs, Abcb1b, Ackr3, Actl6a, Adora2b, Agpat2, Ak9, Aldh4a1, Alg8, Alyref, Angpt4, Aoc1, Apol7b, Aprt, Arpc1a, Arpc1b, Arxes2, Aspg, Atp5mc3, Atp5me, B430218F22Rik, Bambi, Bloc1s2, Bud23,
Ccdc27, Ccne1, Cdc34, Cdc45, Cdkn1c, Cebpb, Ch25h, Chchd2, Chn1, Cisd1, Cks1b, Commd9, Coro2b, Cox4i1, Cox5a, Cox6b1, Cox7a2, Cox7c-ps1, Crabp1, Crygs, Csrnp1, Cstb, Cth, Cyc1, Dact1,
Dclk3, Derl1, Dnaja4, Drc12, Dtymk, Dusp9, Ecrg4, Efna4, Lbp, Elob, Elovl2, Eno1, Erdr1x, Erich1, Fam221b, Fdps, Fen1, Folr1, Frem1, Gata3, Gch1, Gipr, Gm10053, Gm10177, Gm10273,
Gm13772, Gm14494, GM43796, Gm5559, Gm6565, Gm8624, Gm9761, Gng8, Gpr50, H2az1, H3f3c, Hapln1, Hapln3, Hba-a2, HIST1H2AP, Hmgcl, Id1, Idh2, Idi1, Ier5l, Igdcc3, Igfbp2, Il17b, Impa2, Isca1,
Itm2a, Kcnj15, Kctd11, Klhdc8a, Kng1, Kng2, Lama1, Ldha, Ldhb, Lipg, Lman2, Lonrf3, Lratd1, Lrp8, Mcm5, Mdh2, Mest, Mfap2, Mfsd2a, Mif, Mpzl3, Mrpl34, Mrps12, Mrps16, Mrps7,
Msmo1, mt-Atp8, Mt2, Mt3, Mvd, Naa38, Ndufa1, Ndufb5, Ndufb6, Ndufc1, Ndufs7, Ndufv1, Nipsnap3b, Nme2, Nnat, Nox1, Nphp4, Nphs1, Npm3, Nt5dc2, Ntrk1, Nubp1, Nup210l, Nup85, Id3,
Oxct2a, P4ha2, Pappa2, Pebp1, Ggt1, Pgk1, Pgm2, Phb1, Phgdh, Plac9, Pnp2, Pold1, Rbp7, Pp2d1, Ppp1ccb, Prdx2, Prdx6, Prex2, Prl3d3, Prl6a1, Prl8a9, Prtn3, Psmb2, Psmb4, Psmb7,
Psmg1, Ptgs2, Ptpru, Rab5if, Ran, Rangrf, Rarb, Rcc1, Rdh10, Recql4, Ren1, Rhox5, Ripk3, Romo1, Rpl15-ps3, Rpl27, Rpl36, Rps16, Rps21, Rps7, S100a4, S100a6, Samm50, Sdhb, Sdhc,
Sdhd, Sec61b, Selenoh, Serinc4, Shisa8, Siva1, Slc11a2, Slc17a4, Slc20a1, Slc25a29, Slc35b1, Slc6a20a, Slirp, Slit1, Slitrk5, Smad7, Sod2, Spc24, Spink8, Sptssa, Suox, Tbccd1, Tgm1, Timm17b, Tmem121b,
Tmem14c, Tmem265, Tmem33, Tmem37, Tmem45a, Tmem52b, Tmem95, Tomm6, Trappc3, Trpc2, Tubb2a, Txn1, Tyms, Ubac1, Ube2c, Uchl1, Ung, Uqcr10, Uqcrfs1, Vdac1, Vstm2l, Wdr89, Wnt4, Wnt5a, Zfp36l1-ps

Down-regulated or lower (250):
Plekha5, Gphn, Foxa2, Sh3bgr, Frmd4b, Epsti1, Cd24a, Rragb, Ebf1, Gm14399, Fxyd3, Nhsl1, Lgr5, Grin2a, Ppm1e, Ntn4, Myo5b, Clca3a1, Gpcpd1, Gbp5, Ntn1, Mansc1, Parp14, Slc1a1, Pde9a,
Lgals3bp, Dync1i1, Glt1d1, Dlx5, Cntn4, Cldn23, Stat1, Lrrn4cl, Rtp4, Ildr1, Sorl1, Gfra1, Vamp1, Alox12e, Fam3d, 6030445D17Rik, Hyal1, St6galnac2, Ccl28, Gcnt2, Prelp, Ca12, Zc3hav1, Kctd1, Pcp4,
Amdhd1, Stat2, Spo11, RP23-145I16.3, Cyp3a57, Hap1, Gm29427, Zfp455, Plpp3, Gramd1c, Tor3a, Hhex, Iigp1, Shisa3, Ighv1-59, Apol7e, Casz1, Btnl10, Arhgef37, Parp9, Ddx60, Nudt16, Fstl4, Ighv3-6, Atp2b4,
Cd274, Gm2541, Cfi, Dsg3, Synpo2, Vwf, Rps16-ps2, Hmgn2-ps1, Zfp105, Hp, Gbp6, Muc4, Sema6a, Ifi44, Nsg2, Alox15, Abi3bp, Gucy1a1, Cap2, Tap2, Bco2, Hebp2, Rigi, Ripor2, Smarca2,
Ggta1, Gm17952, Gfpt2, Lmod1, Svil, Ly9, Klra1, Gm14421, Calml4, Ctse, Sp140l2, Edar, Cmpk2, Klrk1, Filip1, Cd5, Dleu7, Gm11346, Slitrk3, Gm29397, Zfp82, B2m, Atp9a, Ptprd, Stx1b,
Sdr16c6, Cobl, Myh11, Ccdc85a, Habp2, Gbp9, Gbp3, Znfx1, Gap43, Mtus1, Pik3ap1, Rev3l, Sp110, Fap, Oasl2, Zfp811, Bcl2l14, Vav3, Tlcd5, Olfml2a, Fryl, Cd200, Spock2, Il36b, Nr4a3,
Dmgdh, Nalf1, Dapp1, Ncald, Rpl36a-ps2, Kcnv2, Gpr37, Gm14056, Siglech, C130074G19Rik, Gbp4, Slfn5, Gm10447, Cadm1, Iqgap2, Pbxip1, Marchf1, Negr1, Matn2, Abcb1a, Rnf24, RP23-74O12.6, Usp54, Rps6-ps4, Krt20,
Mast4, Eya2, Gca, Acod1, Gm45038, Edn3, Sp100, Dnm3, Rftn1, Tgfbr3, Zbp1, Gvin4, Gm9830, Cplx2, Tspan1, Rpl10a-ps1, Dtx3l, Slain1, Mx2, Ric3, Evi2a, Dmrta1, Ank3, Sectm1b, B4galt6,
Klra7, Shtn1, Sel1l3, Abtb3, Kcnd2, Syn2, Clca3a2, Dock2, Cd83, Sort1, Ms4a4b, Pla2g7, Gm10046, Pde1a, Csf2rb2, Opn1sw, Sgcd, Cxcl12, BC064078, Dnajb13, Jak2, Sptbn5, Asb18, Cxcl9, Akr1c19,
C77370, Pcp4l1, Tppp, Rasef, Gbp7, Mfsd6, Ifit1, Lilrb4b, Dlx6, Chp2, Nedd4l, Gm2237, Klrc1, Samd9l, Itpr2, Urah, Zfp7, Phf11d, Myh14, Cd44, Zfp827, Naaa, Lin7a, Gm21596, Nmi
